CPC006 HA1E 6H-BRD-K08316444-0.63
Homo sapiens, Enrichr library LINCS L1000 Chem Pert

Set type: genes differentially expressed after treatment with a drug or compound
Resource: https://clue.io/

Up-regulated or higher (13):
ADH5, ARID3B, ATP6V0C, BCKDHB, BIRC3, CEP76, GRN, LAMB4, RREB1, SLC26A1, SPICE1, TLCD3A, TMT1A

Down-regulated or lower (12):
- TMEM97 (transmembrane protein 97)
- FLAD1 (flavin adenine dinucleotide synthetase 1)
- GMNN (geminin DNA replication inhibitor)
- NPAS2 (neuronal PAS domain protein 2)
- ARID5B (AT-rich interaction domain 5B)
- TP53BP1 (tumor protein p53 binding protein 1)
- NOS2 (nitric oxide synthase 2)
- CELA2B (chymotrypsin like elastase 2B)
- GAR1 (GAR1 ribonucleoprotein)
- ARHGAP25 (Rho GTPase activating protein 25)
- CACNG5 (calcium voltage-gated channel auxiliary subunit gamma 5)
- GNAQ (G protein subunit alpha q)
